Organism: Homo sapiens
Source: Harmonizome dataset CMAP Signatures of Differentially Expressed Genes for Small Molecules
Set type: small molecule perturbation
Association: gene-small molecule associations by differential expression of gene following small molecule perturbation
Measurement: gene expression by microarray

Increased expression (98):
AAMDC, ACSBG1, ADM, AHNAK2, ANG, ARMCX2, ASAP3, BEX4, BTN2A2, CAVIN1, CCN1, CDKN2D, CLGN, CORO1A, CSRP2, CXADR, CXCR4, CYLD, CYP46A1, DHRS2, DLX2, DNAI7, DNAJB5, DNAJC12, DNAJC6,
DPYSL4, EFNB3, ELOVL4, ETV5, FKBP1B, FYN, GEM, GLDC, GLRX, GMPR, GRK5, HEY1, IFI6, IL21R, ITM2C, KIAA0513, KIF21B, LYST, MAP1B, MAPRE2, MARK4, MLF1, MMD, MUC3B, NEAT1,
NME5, NR4A3, NR6A1, NSUN6, OPTN, PADI3, PAIP2B, PDE4DIP, PEG10, PIK3CD, PPM1E, PRPH, PSMB9, RAI2, RASGRP2, REEP1, RGCC, RGL1, RGS2, RNASE4, RPS6KA2, RTN2, RUNDC3B, SELENOP, SERPINB5,
SERPINB9, SERPINI1, SH3GL3, SIRT4, SLC17A7, SLC30A3, SLC7A8, SLCO4C1, ST3GAL5, ST6GAL1, STAT4, STON1, SYNE3, SYT11, TRIM2, TUBA4A, TXNIP, ULBP2, USP2, WDR19, ZBTB18, ZDHHC11, ZNF204P

Decreased expression (98):
ARHGEF1, ZNF692, ZHX2, ACVR2B, YAP1, MTHFS, CBFA2T3, STX1A, LY6D, FJX1, ZNF428, TLCD3A, METTL1, BRINP3, SREK1, TIMM50, PRR15L, LUC7L2, LANCL2, RASGRP1, GABPB1, KAT6B, ESRP2, STC2, SEMA4A,
ZIC1, SFMBT1, ASPSCR1, NOL12, IRS1, CHKB, NIPAL2, HIRIP3, VRK2, DHX35, UNKL, ITPKB, MYD88, BRD9, SPHK1, ADNP, UBTF, GFRA1, C5AR2, FOXI1, LRRC41, SNHG20, NMI, MCM9, SMARCB1,
CALHM2, LRFN4, SLC24A3, KLC2, XBP1, MSL1, EOGT, ERMAP, TRIB3, NSMAF, KEAP1, CXCL12, ZBED1, LY6G5C, NSD1, P2RY6, ZBTB3, SPIN1, PHLDA3, SOX12, TDRD3, ZBED5, SEMA4C, MAP3K6, AP5S1,
ACKR3, POLL, SMG9, HTR1E, UBXN8, GTF2I, TRIM8, FOXRED2, EGR3, SLC29A3, SNHG3, WARS2, CCND1, GPATCH3, STAG1, CASD1, OPA3, MEPCE, IRX5, DNAJB12, INHBB, ZNHIT2, NLRX1

Set: trichostatin A-2268
